BRD-K39733634_-666_MCF7_6.0_h_10.0_um
Homo sapiens, Harmonizome dataset LINCS L1000 CMAP Signatures of Differentially Expressed Genes for Small Molecules

Set type: small molecule perturbation
Association: gene-small molecule associations by differential expression of gene following small molecule perturbation
Measurement: gene expression by L1000 assay

Increased expression (29):
1060P11.3, ATG3, BASP1, CDKN1C, DCTD, EAPP, GDF15, GRIA2, HOXB7, HOXC6, IRS2, MALL, MAP4K4, MET, NOTCH2, NR2F2, NRGN, PDCD4, PEX11A, PF4, PON2, PRKAR2B, R3HDM1, RARRES1, TBC1D4,
TFPI2, TLR4, TMEM123, VCAN

Decreased expression (45):
- ACKR3 (atypical chemokine receptor 3)
- ADA (adenosine deaminase)
- ALOX5AP (arachidonate 5-lipoxygenase activating protein)
- ATF3 (activating transcription factor 3)
- BMP2 (bone morphogenetic protein 2)
- CD24 (CD24 molecule)
- CD9 (CD9 molecule)
- CHGB (chromogranin B)
- CHI3L1 (chitinase 3 like 1)
- CLU (clusterin)
- CNPY3 (canopy FGF signaling regulator 3)
- CPE (carboxypeptidase E)
- CXCL14 (C-X-C motif chemokine ligand 14)
- CYP4B1 (cytochrome P450 family 4 subfamily B member 1)
- DPT (dermatopontin)
- EDNRA (endothelin receptor type A)
- ELN (elastin)
- EPHA3 (EPH receptor A3)
- ETS1 (ETS proto-oncogene 1, transcription factor)
- FAM107A (family with sequence similarity 107 member A)
- FEZ1 (fasciculation and elongation protein zeta 1)
- FHL1 (four and a half LIM domains 1)
- FN1 (fibronectin 1)
- FOLR1 (folate receptor alpha)
- FST (follistatin)
- GATM (glycine amidinotransferase)
- GLUL (glutamate-ammonia ligase)
- GNL3L (G protein nucleolar 3 like)
- GPM6B (glycoprotein M6B)
- GPNMB (glycoprotein nmb)
- GUCY1A1 (guanylate cyclase 1 soluble subunit alpha 1)
- IFI27 (interferon alpha inducible protein 27)
- IFIT1 (interferon induced protein with tetratricopeptide repeats 1)
- JUN (Jun proto-oncogene, AP-1 transcription factor subunit)
- MT1E (metallothionein 1E)
- NEBL (nebulette)
- PTN (pleiotrophin)
- RHOH (ras homolog family member H)
- RRP12 (ribosomal RNA processing 12 homolog)
- SPARCL1 (SPARC like 1)
- SPINK1 (serine peptidase inhibitor Kazal type 1)
- TAGLN (transgelin)
- TIMP3 (TIMP metallopeptidase inhibitor 3)
- VEGFA (vascular endothelial growth factor A)
- VSIG4 (V-set and immunoglobulin domain containing 4)
